HIF1AN
Homo sapiens, CM4AI KOLF21J CRISPRi Gene Perturbation Atlas, Harmonizome

Up-regulated genes (234):
A1CF, ABCB9, ABCG8, ACCS, ACOX2, ADAD2, ADAP1, AFF2, AKAP3, AMTN, ANGPT4, ANKRD34A, APOBEC3A, APOBEC4, ARHGEF16, ARHGEF38, ARMH2, ARNT2, ARSA, ART4, B4GALT2, BAIAP3, BCL2L10, BTC, C19orf38,
C1QTNF8, C3orf18, C3orf80, CAPN9, CATSPERT, CCT2, CCT3, CD300A, CD8B, CEP43, CFAP206, CHRDL2, CITED1, CKS1B, CLDN34, CLEC4C, CNR2, COMMD3, COPB2, CREBRF, CRTAP, CXCL2, CYP26C1, CYP4F12, CYTIP,
DCAF4L1, DDTL, DND1, DOK7, DPAGT1, DPP10, DPP7, EIF4E1B, ELFN1, EPB41L2, EYA4, FAM110D, FAM187B, FBXO44, FERMT2, FKBP7, FLACC1, FMO3, FUNDC1, GAD1, GAGE10, GALNT5, GDNF, GJA9, GLI2,
GLRB, GMNC, GOLGA6L4, GPAT2, GPR179, GPRASP1, GREP1, GRIN3A, GSK3B, GSTT4, GTF2H3, H1-6, HAMP, HOXB7, HSBP1, HSF5, IFIT1B, IGSF1, IL12A, IL12RB1, IL17B, IL1RAP, IL2RB, IPO8, ITGA10,
ITGB7, KCNA2, KCNA6, KCNA7, KCNE2, KCNH3, KDM4B, KIF19, KL, LAIR1, LAMB3, LCN12, LCN15, LECT2, LGR5, LHX5, LINC02798, LOXL4, LRRC15, LRRC38, LRRN4CL, LTB4R2, LTF, LYST, MCHR1,
MIA, MROH5, MS4A6E, MSC, MSI2, MT1G, MUC13, MYL3, MYO15A, NANOS2, NDUFB9, NKX6-1, NOPCHAP1, NOTO, NRG2, NRIP2, NT5DC4, OLAH, OR52E8, PAQR5, PARP10, PCDHA1, PCDHGA3, PDE1B, PDHX,
PDZD9, PEAK3, PEF1, PFKFB1, PHOSPHO1, PHYHIPL, PLAAT4, PLGLB2, PODN, PPDPFL, PPP3CC, PRDM13, PROKR2, PRPF39, PRR23A, PRR4, PSD3, PTH1R, QRFP, R3HDM4, RAD21L1, RAG1, RAMACL, RARA, RBM19,
RGPD5, RS1, SCART1, SCN7A, SDS, SDSL, SEC23A, SEPTIN9, SERPINB8, SERTM2, SHOX, SIX3, SLC25A34, SLC5A9, SLC6A13, SLC7A4, SNCAIP, SOX8, SPATA31H1, SPDYE16, SPINK2, SPINK5, SSBP2, TBC1D15, TBX22,
TCAP, TEX101, TEX35, THTPA, TMEM121, TMEM176A, TMEM176B, TMEM225B, TMEM229B, TMEM276-ZFTRAF1, TMPRSS13, TMPRSS4, TNIK, TNS2, TRPV6, TSLIG3B, TTLL2, UCN, UNC93A, UPK1A, UROC1, USP7, VMAC, VPS37D, VRTN,
WFDC11, WFDC6, XKR3, YWHAE, ZAR1L, ZC3H11C, ZMYND15, ZNF365, ZNF593OS
